CPC014 A549 24H-ei-215-10.0
Homo sapiens, Enrichr library LINCS L1000 Chem Pert

Set type: genes differentially expressed after treatment with a drug or compound
Resource: https://clue.io/

Up-regulated or higher (57):
- ACSF2 (acyl-CoA synthetase family member 2)
- ADCY2 (adenylate cyclase 2)
- ADRA2A (adrenoceptor alpha 2A)
- ADRA2B (adrenoceptor alpha 2B)
- ALG12 (ALG12 alpha-1,6-mannosyltransferase)
- ANP32A (acidic nuclear phosphoprotein 32 family member A)
- APBA1 (amyloid beta precursor protein binding family A member 1)
- ARL2BP (ARF like GTPase 2 binding protein)
- ATP2B1 (ATPase plasma membrane Ca2+ transporting 1)
- B9D2 (B9 domain containing 2)
- BCR (BCR activator of RhoGEF and GTPase)
- CAP2 (cyclase associated actin cytoskeleton regulatory protein 2)
- CCL25 (C-C motif chemokine ligand 25)
- CCP110 (centriolar coiled-coil protein 110)
- CRBN (cereblon)
- CREM (cAMP responsive element modulator)
- CYP3A43 (cytochrome P450 family 3 subfamily A member 43)
- DNM1L (dynamin 1L)
- DTX2 (deltex E3 ubiquitin ligase 2)
- EHD3 (EH domain containing 3)
- FERMT2 (FERM domain containing kindlin 2)
- GATD3 (glutamine amidotransferase class 1 domain containing 3)
- GNAT1 (G protein subunit alpha transducin 1)
- GRID2 (glutamate ionotropic receptor delta type subunit 2)
- HDC (histidine decarboxylase)
- HSD17B11 (hydroxysteroid 17-beta dehydrogenase 11)
- HTR5A (5-hydroxytryptamine receptor 5A)
- HUS1 (HUS1 checkpoint clamp component)
- IDS (iduronate 2-sulfatase)
- INF2 (inverted formin 2)
- LMO4 (LIM domain only 4)
- MAGI1 (membrane associated guanylate kinase, WW and PDZ domain containing 1)
- MAP2K2 (mitogen-activated protein kinase kinase 2)
- MEIS3P1 (Meis homeobox 3 pseudogene 1)
- MTMR7 (myotubularin related protein 7)
- NAV2 (neuron navigator 2)
- NBR1 (NBR1 autophagy cargo receptor)
- NCR3 (natural cytotoxicity triggering receptor 3)
- NPC1 (NPC intracellular cholesterol transporter 1)
- NRG1 (neuregulin 1)
- PDGFRL (platelet derived growth factor receptor like)
- PHKB (phosphorylase kinase regulatory subunit beta)
- PLCE1 (phospholipase C epsilon 1)
- PPFIBP2 (PPFIB scaffold protein 2)
- PPIA (peptidylprolyl isomerase A)
- PPP6R1 (protein phosphatase 6 regulatory subunit 1)
- PRPF4 (pre-mRNA splicing tri-snRNP complex factor PRPF4)
- PTPRO (protein tyrosine phosphatase receptor type O)
- RENBP (renin binding protein)
- SLC5A6 (solute carrier family 5 member 6)
- SYNRG (synergin gamma)
- TATDN2 (TatD DNase domain containing 2)
- TFEB (transcription factor EB)
- TNFAIP8 (TNF alpha induced protein 8)
- TRIM13 (tripartite motif containing 13)
- UBQLN2 (ubiquilin 2)
- UBR7 (ubiquitin protein ligase E3 component n-recognin 7)

Down-regulated or lower (76):
- ABHD2 (abhydrolase domain containing 2, acylglycerol lipase)
- ACTB (actin beta)
- ADAM3A (ADAM metallopeptidase domain 3A (pseudogene))
- ADCY1 (adenylate cyclase 1)
- ADCY2 (adenylate cyclase 2)
- ADGRB3 (adhesion G protein-coupled receptor B3)
- ADGRE3 (adhesion G protein-coupled receptor E3)
- AKR1C1 (aldo-keto reductase family 1 member C1)
- ANKRD2 (ankyrin repeat domain 2)
- ATP5MJ (ATP synthase membrane subunit j)
- ATP6V1D (ATPase H+ transporting V1 subunit D)
- ATP9A (ATPase phospholipid transporting 9A)
- ATRX (ATRX chromatin remodeler)
- ATXN7L1 (ataxin 7 like 1)
- AURKA (aurora kinase A)
- AZI2 (5-azacytidine induced 2)
- BCAT1 (branched chain amino acid transaminase 1)
- BCAT2 (branched chain amino acid transaminase 2)
- BCLAF1 (BCL2 associated transcription factor 1)
- BMAL1 (basic helix-loop-helix ARNT like 1)
- C6orf62 (chromosome 6 open reading frame 62)
- CALCRL (calcitonin receptor like receptor)
- CALR (calreticulin)
- CCL5 (C-C motif chemokine ligand 5)
- CD68 (CD68 molecule)
- CD86 (CD86 molecule)
- CD8B (CD8 subunit beta)
- CDK2 (cyclin dependent kinase 2)
- CEP135 (centrosomal protein 135)
- CES3 (carboxylesterase 3)
- CIAO3 (cytosolic iron-sulfur assembly component 3)
- CNTLN (centlein)
- COL5A1 (collagen type V alpha 1 chain)
- DAXX (death domain associated protein)
- DDX27 (DEAD-box helicase 27)
- DEGS1 (delta 4-desaturase, sphingolipid 1)
- DMAC2 (distal membrane arm assembly component 2)
- DNAH3 (dynein axonemal heavy chain 3)
- DPM3 (dolichyl-phosphate mannosyltransferase subunit 3, regulatory)
- DUSP3 (dual specificity phosphatase 3)
- DUSP7 (dual specificity phosphatase 7)
- EED (embryonic ectoderm development)
- EHMT1 (euchromatic histone lysine methyltransferase 1)
- ESRRA (estrogen related receptor alpha)
- FGFR1 (fibroblast growth factor receptor 1)
- FMO2 (flavin containing dimethylaniline monoxygenase 2)
- FOLH1 (folate hydrolase 1)
- FRMD4B (FERM domain containing 4B)
- GABRA4 (gamma-aminobutyric acid type A receptor subunit alpha4)
- GFI1B (growth factor independent 1B transcriptional repressor)
- GPLD1 (glycosylphosphatidylinositol specific phospholipase D1)
- GPRASP3 (G protein-coupled receptor associated sorting protein family member 3)
- GRM1 (glutamate metabotropic receptor 1)
- GUCY1A2 (guanylate cyclase 1 soluble subunit alpha 2)
- HNRNPH2 (heterogeneous nuclear ribonucleoprotein H2)
- HROB (homologous recombination factor with OB-fold)
- JMJD6 (jumonji domain containing 6, arginine demethylase and lysine hydroxylase)
- KIFBP (kinesin family binding protein)
- LAMA3 (laminin subunit alpha 3)
- MELK (maternal embryonic leucine zipper kinase)
- MYDGF (myeloid derived growth factor)
- OXCT1 (3-oxoacid CoA-transferase 1)
- PAPPA2 (pappalysin 2)
- PGM1 (phosphoglucomutase 1)
- POP4 (POP4 ribonuclease P/MRP subunit)
- RAB27A (RAB27A, member RAS oncogene family)
- RETREG2 (reticulophagy regulator family member 2)
- RSU1 (Ras suppressor protein 1)
- SACK1E (scaffolding CK1 anchoring protein E)
- SATB1 (SATB homeobox 1)
- STAT5B (signal transducer and activator of transcription 5B)
- TGFBR2 (transforming growth factor beta receptor 2)
- TOR1A (torsin family 1 member A)
- WASF3 (WASP family member 3)
- ZNF862 (zinc finger protein 862)
- ZNF91 (zinc finger protein 91)
